Organism: Homo sapiens
Source: PTMsigDB
Category: sites that change under a drug in P100 assays

Proteins with sites that go up (51):
- A9Z1X7: S778 up
- ARHGEF17 (Rho guanine nucleotide exchange factor 17): S546 up
- C11orf58 (chromosome 11 open reading frame 58): S17 up
- C1orf52 (chromosome 1 open reading frame 52): S158 up
- C8orf33 (chromosome 8 open reading frame 33): T19 up
- CACTIN (cactin, spliceosome C complex subunit): S73 up
- CARHSP1 (calcium regulated heat stable protein 1): S30 up
- CDK1 (cyclin dependent kinase 1): Y15 up
- CDK2 (cyclin dependent kinase 2): Y15 up
- CDK3 (cyclin dependent kinase 3): Y15 up
- CWC22 (CWC22 spliceosome associated protein): S829 up
- DNTTIP1 (deoxynucleotidyltransferase terminal interacting protein 1): S161 up
- ERBIN (erbb2 interacting protein): S857 up
- FAM111A (FAM111 trypsin like peptidase A): S62 up
- H1-10 (H1.10 linker histone): S31 up
- HACD3 (3-hydroxyacyl-CoA dehydratase 3): S114 up
- HNRNPAB (heterogeneous nuclear ribonucleoprotein A/B): S255 up
- KDM2A (lysine demethylase 2A): S558 up
- KIF20A (kinesin family member 20A): S878 up
- LDB1 (LIM domain binding 1): S302 up
- MCM2 (minichromosome maintenance complex component 2): S13 up
- MCM6 (minichromosome maintenance complex component 6): S13 up
- MICALL1 (MICAL like 1): S471 up
- MPRIP (myosin phosphatase Rho interacting protein): S977 up; T542 up
- MYBBP1A (MYB binding protein 1a): S1308 up
- NCOR2 (nuclear receptor corepressor 2): S67 up
- NPM1 (nucleophosmin 1): T199 up
- NRIP1 (nuclear receptor interacting protein 1): S564 up
- O15320: S536 up
- OSBPL3 (oxysterol binding protein like 3): S16 up
- PARVA (parvin alpha): S14 up
- PCM1 (pericentriolar material 1): S93 up
- PRP4K (pre-mRNA processing factor kinase PRP4K): Y849 up
- PTGES3 (prostaglandin E synthase 3): S113 up
- RANBP2 (RAN binding protein 2): S2668 up
- RBM10 (RNA binding motif protein 10): S89 up
- RBM15 (RNA binding motif protein 15): S765 up
- RBM15B (RNA binding motif protein 15B): S562 up
- RBM33 (RNA binding motif protein 33): S41 up
- RGPD3 (RANBP2 like and GRIP domain containing 3): S797 up
- RRAS2 (RAS related 2): S186 up
- RRP15 (ribosomal RNA processing 15 homolog): T19 up
- SMCR8 (SMCR8-C9orf72 complex subunit): S498 up
- SRRM2 (serine/arginine repetitive matrix 2): S1694 up; S2702 up; T2289 up
- STK10 (serine/threonine kinase 10): T952 up
- THRAP3 (thyroid hormone receptor associated protein 3): S248 up
- TOP2B (DNA topoisomerase II beta): S1581 up
- TRA2B (transformer 2 beta homolog): S97 up
- UBL7 (ubiquitin like 7): S230 up
- ZCCHC24 (zinc finger CCHC-type containing 24): S65 up
- ZNF638 (zinc finger protein 638): S605 up

Proteins with sites that go down (66):
- SOX4 (SRY-box transcription factor 4): S354 down
- SETD2 (SET domain containing 2, histone lysine methyltransferase): T2056 down
- SLBP (stem-loop histone mRNA binding protein): S7 down
- BCAR3 (BCAR3 adaptor protein, NSP family member): S375 down
- STIM1 (stromal interaction molecule 1): S618 down
- FLNA (filamin A): S1084 down
- WDR43 (WD repeat domain 43): S77 down
- SLC12A2 (solute carrier family 12 member 2): T217 down
- DPYSL5 (dihydropyrimidinase like 5): T514 down
- AKAP13 (A-kinase anchoring protein 13): S1565 down
- PKP3 (plakophilin 3): S95 down
- DDX21 (DExD-box helicase 21): S71 down
- OSBPL11 (oxysterol binding protein like 11): S181 down
- TJP1 (tight junction protein 1): S175 down
- PPP1R35 (protein phosphatase 1 regulatory subunit 35): S52 down
- MATR3 (matrin 3): S598 down
- TRIP12 (thyroid hormone receptor interactor 12): S312 down
- TP53BP1 (tumor protein p53 binding protein 1): S1362 down
- CTPS1 (CTP synthase 1): S562 down
- HNRNPA2B1 (heterogeneous nuclear ribonucleoprotein A2/B1): S201 down
- ZNF185 (zinc finger protein 185 with LIM domain): S64 down
- CTNND1 (catenin delta 1): S320 down
- PDS5B (PDS5 cohesin associated factor B): T1301 down
- HUWE1 (HECT, UBA and WWE domain containing E3 ubiquitin protein ligase 1): S3555 down
- RBM27 (RNA binding motif protein 27): S120 down
- MAP4 (microtubule associated protein 4): S787 down
- HNRNPU (heterogeneous nuclear ribonucleoprotein U): S26 down; S4 down
- TRIM28 (tripartite motif containing 28): S473 down
- RALGPS2 (Ral GEF with PH domain and SH3 binding motif 2): S343 down
- ZC3H18 (zinc finger CCCH-type containing 18): S487 down
- PHC3 (polyhomeotic homolog 3): S842 down
- TCOF1 (treacle ribosome biogenesis factor 1): S906 down; T1358 down
- TFIP11 (tuftelin interacting protein 11): S59 down
- LMO7 (LIM domain 7): S706 down
- DDX23 (DEAD-box helicase 23): S109 down
- SRGAP3 (SLIT-ROBO Rho GTPase activating protein 3): S874 down
- PRRC2A (proline rich coiled-coil 2A): T782 down
- SHROOM2 (shroom family member 2): S974 down
- EIF3F (eukaryotic translation initiation factor 3 subunit F): S258 down
- PRPSAP1 (phosphoribosyl pyrophosphate synthetase associated protein 1): S177 down
- EIF4ENIF1 (eukaryotic translation initiation factor 4E nuclear import factor 1): S951 down
- PPIG (peptidylprolyl isomerase G): S687 down
- EDC3 (enhancer of mRNA decapping 3): S161 down
- MLF2 (myeloid leukemia factor 2): S238 down
- ARHGEF5 (Rho guanine nucleotide exchange factor 5): S11 down
- HSP90AB1 (heat shock protein 90 alpha family class B member 1): S255 down
- BRWD1 (bromodomain and WD repeat domain containing 1): S1475 down
- ABI1 (abl interactor 1): S225 down
- MISP (mitotic spindle positioning): S394 down
- UHRF1 (ubiquitin like with PHD and ring finger domains 1): S287 down
- LMNA (lamin A/C): S22 down
- XRCC1 (X-ray repair cross complementing 1): S241 down
- AKAP1 (A-kinase anchoring protein 1): S151 down
- RUNX1 (RUNX family transcription factor 1): S212 down
- CCDC8 (coiled-coil domain containing 8 subunit of 3M complex): S142 down
- UBTF (upstream binding transcription factor): S389 down
- BRIP1 (BRCA1 interacting DNA helicase 1): S1237 down
- BUB1B (BUB1 mitotic checkpoint serine/threonine kinase B): S543 down
- RBM26 (RNA binding motif protein 26): S127 down
- RPS6 (ribosomal protein S6): S236 down
- ZMYND8 (zinc finger MYND-type containing 8): S682 down
- CNOT12 (CCR4-NOT transcription complex subunit 12): S1385 down
- SH3RF3 (SH3 domain containing ring finger 3): S381 down
- E2F8 (E2F transcription factor 8): S102 down
- MORC2 (MORC family CW-type zinc finger 2): T717 down
- JPT2 (Jupiter microtubule associated homolog 2): S173 down

Proteins with sites that go both ways (3):
- PAK4 (p21 (RAC1) activated kinase 4): S104 up; S181 down
- PLEC (plectin): S21 up; S1732 down; S4382 down
- PHLDB1 (pleckstrin homology like domain family B member 1): S324 up; S419 up; S461 down

Signature: RESVERATROL
